Gene list: GSE148997 PBS-vs-FGF19 KLB Mm Liver
Species: Homo sapiens
Database: Enrichr library Diabetes Perturbations GEO 2022
Study: GSE148997
Set type: genes differentially expressed in disease samples or models against controls
Resource: https://appyters.maayanlab.cloud/#/Gene_Expression_T2D_Signatures

Down-regulated or lower (189):
CUX2 GP6 PRKAR2B ALOXE3 LRP2BP PROM1 RTL1 CFAP44 SVOPL PNPLA3 IGFBP6 SULT2A1 ADGRG4 SULT4A1 FAM222A GREB1 SNCA PKD2L1 HS3ST6 KNTC1 SERPINA9 CSMD3 DLX4 GRM8 SCN8A
USH2A GABRQ HSBP1L1 APOM NCAPG CHRNA4 TNNI1 DMKN TFF3 CCDC149 FABP5 PLK1 ADGRF1 CACNA1B MEP1A KCTD14 IGFBP1 DNAJB7 CDKN3 PLCH2 P2RX1 PTH2R FXYD7 GRIA3 LPAR3
PCP2 SAP25 UBE2U CRISP2 DLK1 SLC2A4 CENPF PSRC1 MUC13 WNK4 ANGPTL8 AMH RAD51B TIGD3 FMO3 FOXQ1 PLEK2 EGR1 DDX25 COX6B2 KRT23 CCDC85A NBL1 B4GALT6 ADRB3
SLC15A2 VPREB3 IGF2 B4GALNT4 PCSK9 CISH SNAI3 TSPAN33 ARNT2 TROAP PRTN3 NFE2 LRRC3B PTGES SLC8A3 CDCA7L FFAR4 GLP2R BST1 MELK LEPR SATB1 CCNB2 APH1B SPRY4
NDC80 PHLDA3 CAPN11 FAM110B CYP11B1 CAPS2 CLMP FGFR2 RGS8 DEPDC1B CLDND2 TMEM40 UGT2A2 TTC6 PHGDH CDC25C SLC43A1 ADCY1 PROK1 SYNGR1 F2RL2 S100A8 FEZ1 ARHGAP22 APCS
LGI1 POU3F1 HSD17B6 TRANK1 CCKAR LTC4S CYP11A1 PTPRZ1 TMEM229A INHBA MYL7 CAMP GPC3 BLNK CRYBB3 CTNNA2 CD177 MPO NID1 ETV4 IGFBP2 HSD3B1 BTG3 MIOX IFI44
PNPLA5 MALRD1 SPRY2 ELANE NMRK2 PPBP PKHD1L1 TSTD1 LHX9 LARS2 CKAP2 PIWIL2 PDE6C NPC1L1 SERPINB2 LTB4R2 GLDN VIL1 DRC1 SLC4A1 GFRA2 PLPPR1 MKI67 SERPINA12 TMC5
ANGPT1 LY6K HORMAD2 EID3 PNLIPRP1 COL4A5 MAGI2 ARC PDPN ETV5 GABRR2 SAPCD2 FASN PATE2
